Organism: Homo sapiens
Source: Enrichr library LINCS L1000 CRISPR KO Consensus Sigs
Set type: genes differentially expressed after knockdown, knockout, mutation or overexpression of the named gene
Resource: https://maayanlab.cloud/sigcom-lincs/#/Download

Up-regulated or higher (247):
NMU, AHCY, SNX3, TCL1A, LMOD1, STX8, PRKACB, SLC16A4, VCAM1, GPX1, UGCG, TMED3, ENPP1, PKIG, MZT2A, LPAR1, SNRPB2, PPP2R3C, NQO1, GBE1, PTX3, HACD1, CD2, RPP40, PCNA,
CRIPT, DYRK4, SRPX, ITM2A, CD69, SERPINF1, GINS1, CNN1, PLAC8, RPS4Y1, KDM5D, FHL1, SEC23A, DNAJC12, PSMB9, PSMA6, PRKD1, FKBP1B, SCRG1, CXCL8, TFRC, SUCLG1, PBX1, SRGN, C7,
STON1, LOX, PIGK, SORBS1, RWDD1, MT3, CA12, ADIRF, LAMP5, DPEP1, PLBD1, UCHL1, CCNG1, NFKBIE, SRPRB, SYNM, ZFPM2, GSTM3, PLOD2, GREB1, MYL6B, DMAC2L, GNG12, PPP3CA, CDKN1B,
NME4, CHRDL1, FST, KCNE4, EMX2, SCG2, NVL, RGS4, ARHGAP6, FLOT1, LYRM1, HOPX, FKBP3, ABCC4, GPRASP1, GAS1, NUP37, TMX4, PRKCQ, ADH5, PDZRN3, COL4A6, NUP54, WWTR1, GPN3,
SFRP1, COL9A3, FASN, AKR7A2, KLRB1, TP53I3, NXT1, ATRAID, BCAS2, MRPS10, PCP4, MATN2, BCHE, BCL11A, LGALS3, HSDL2, MLF1, TMEM14B, HBB, GAP43, IFT52, RUBCNL, AK4, LPL, S100A9,
PLIN2, PLGRKT, ZNF415, STEAP1, WASHC3, GJA1, PPP1R1A, S100A8, PAK1IP1, IL1R1, COPS4, AMIGO2, RAD54B, REEP1, DDX3Y, ACAT2, SELENOF, GPX7, DIPK1A, GNG11, MT1M, TMEM126B, PPP1R2, SERPINE2, OLFML3,
CENPU, DCXR, LILRA4, HSPA2, PPP1R3C, HS3ST1, NANOG, POLE2, PLN, MCUB, GYPC, PCLAF, DES, KLHL23, NUDT11, TPM2, PLAAT4, RARRES1, NSL1, RAMP1, RPA3, BCL2A1, ZNF606, PDLIM3, SNCA,
COMMD8, SGCE, LDOC1, AFP, MYNN, ACYP2, LGMN, LTB, PTGER3, FAIM, USP46, NIPSNAP2, UBE2E1, TFPI, ACSL5, HS2ST1, NDUFB5, MEIS2, LRRC17, HMGB2, APOD, PEG3, P3H4, SNRPG, DHRS3,
BMPR1A, SNRNP25, ITGB3BP, MORF4L1, TMEM38B, DOK5, WTAP, CD320, HILPDA, GTF2H5, TGFBR3, SIRT5, PPP3CB, CXCL12, BAG2, DUSP2, TIMP4, PDGFRL, NDUFB6, SELENOW, LXN, TEX30, SCG5, PDGFRA, COX7A1,
RPS27L, PLCB1, CKS2, TNFAIP8, P4HA1, SRC, FAM162A, EIF1AY, MMD, RSL24D1, HPGD, ZBTB18, HBD, MANSC1, JAM2, ZSCAN18, DLK1, TXNDC9, LYZ, CD200, CDKN2C, HSD17B11

Down-regulated or lower (241):
MAN2A1, SRSF1, ADGRE2, HMGCS2, SPRR1B, TFF3, PPFIA1, CDK5RAP3, TACSTD2, GRB14, CCP110, SUN1, ARHGEF7, NPC1, PDAP1, UBE4A, ADAR, CD14, F13A1, LIG4, TPBG, REEP5, UBE2Q1, CCN1, RBMS1,
SLIT2, NCF2, CD1B, OGT, NPIPA1, ACTB, IFI6, IFI30, RXRA, CA2, CHD8, KRT18, SMC1A, MCOLN1, PPP5C, KLF13, PLEKHA1, FAM120A, ACTN4, PUF60, SERPINB3, MET, TRIM29, RUNX3, ADCY7,
HMG20B, PGGHG, SCGB1A1, AHNAK, LBP, LAMP1, GSTA1, RB1, DAZAP2, SOX4, BGN, HSPA6, ACP5, KLF4, KRT16, SH3BGRL3, RNF44, ELL2, SRPRA, OXA1L, HSPA1A, RHOB, PON3, NOTCH2, TMEM131L,
SPEN, CERS2, MAGEA4, PLEKHB1, EZR, CLCA2, PRKD2, DCLK1, KLF6, IFITM2, APLP2, C3AR1, FMO3, IGF2R, TIMP3, STAT2, NFATC3, YWHAH, MX1, NTRK2, BSG, ZBED4, FBP1, ARID1A, RCBTB2,
CYP3A4, STIP1, OLFML2B, CES1, GAB2, CCNL2, HMBOX1, MCL1, ZKSCAN1, MYH9, SETD5, BAZ2A, IFI27, SHANK2, AKR1B10, RASA4, CADM1, KRT17, HTATIP2, ELP1, PAK1, C5AR1, EGR2, EGR1, ITGAM,
GABRE, SAMD9, KMT2A, NID1, PSAP, SERPINA1, EIF2AK1, UBAP2L, DSP, CD93, PPL, CANX, TMEM259, DDX3X, SDHA, DACH1, PELI1, NCOR2, CSF1R, LAP3, CEBPB, STAB1, ANO1, KRT6A, HBEGF,
IRS2, KLF5, SLC67A1, RBM23, TMEM176B, SERPING1, SFTPB, NOTCH1, SHC1, ABCG1, SPR, RTN2, SIDT2, INHBA, FAM222B, TCF7L2, NBPF10, PILRB, FGF9, SP2, BCL6, PICALM, PLXND1, KLF9, RREB1,
GC, TGFB1, CHD4, RDX, GDE1, ISG15, CDA, CCR1, DAPK1, TYMP, GSE1, TAGLN, GANAB, MYO1B, TP53BP2, CCN2, FKBP2, EDNRB, CHD7, LAMB3, CTNNA1, TPP1, GRIA2, MEF2C, ITGA6,
C1QA, GLUL, SEC14L1, SULT1A1, KLF7, CD55, NR4A2, RHOBTB3, IFIT1, MMP2, USP9X, BRD4, MAFB, KRT14, CD163, TDO2, IL6R, USP47, TAGLN2, AKAP9, POLD4, LGALS3BP, RGCC, UCP2, NIPBL,
SC5D, TNFSF10, TXNRD1, GPI, TCTA, CDC37, ARAP1, SIRT3, CHP1, EPB41L3, ELMO1, RELB, JCHAIN, THEMIS2, CYP2C8, DIAPH1

Set: POM121L2
